Gene set: SIKE1
Species: Homo sapiens
Database: Harmonizome dataset CM4AI KOLF21J CRISPRi Gene Perturbation Atlas
Description: suppressor of IKBKE 1. SIKE interacts with IKK-epsilon (IKBKE; MIM 605048) and TBK1 (MIM 604834) and acts as a suppressor of TLR3 (MIM 603029) and virus-triggered interferon activation pathways (Huang et al., 2005 [PubMed 16281057]).[supplied by OMIM, Mar 2008] (NCBI Entrez Gene Database, 80143)
Set type: gene perturbation
Association: gene-gene perturbation associations by differential expression of gene A following perturbation of gene B
Measurement: gene expression by RNA-seq

Increased expression (269):
PSORS1C1, BCL2L10, ADGRD1, PTGER4, ELOVL3, LMO1, OVOL3, RASSF6, TMEM61, PARVG, GJA4, NPIPA5, OR6A2, ULBP3, SUN3, CCDC73, PTGES3L, MS4A12, ART1, RADX, DNAAF19, PCDHGA12, CPLANE2, TMEM132D, ELMO3,
ZNF804A, TRHR, IGFBP3, EFCC1, RGS11, NLRP14, TNFSF10, TMEM100, GYPE, GPR20, FBLN7, TFB1M, BTC, SIRPB2, C8orf48, GJB3, SMUG1, MYBPC1, CD160, KCNJ8, GPR151, SLC22A13, DENND6B, RNF39, SPON2,
PRSS21, HES2, SPAG8, RNASEL, ST8SIA4, SMCO3, CYSRT1, TMEM221, FAM110D, C2orf78, KLLN, SLC39A4, RAPSN, GNAT1, MGARP, SHISA7, FAM229A, MISP, BRICD5, B3GNT8, BMP5, RBP4, TNFRSF6B, SPMIP11, MYH3,
CEACAM5, IFIT1B, TMEM40, KCND3, DYNLRB2, TRPA1, ALOX5, UBE2QL1, ATP6V1G2, SOAT2, OPRM1, RAG2, NRDC, SPMIP10, CIROZ, NPIPA6, SHLD3, SMIM45, CFAP73, ITPRID1, JAML, SPACA9, TMEM267, CCN3, PXDC1,
C7, ABCC3, ABCC9, CD96, RASL10A, PROKR1, WDR87, MS4A4E, LIPH, SERPINA11, KLRK1, CD200R1L, ENPP6, HLX, LBHD1, ALG10B, SCART1, UTS2, BARX1, PDE1B, IL31RA, GAPDHS, WNT11, TNFRSF19, TEX101,
TNFSF13B, TXNDC8, FBXO39, F2RL2, AKNAD1, FRAT1, KCNF1, CPA2, CLEC4C, MAB21L1, SNX31, TMEM139, RUMY3, LRRIQ3, DCLK2, C11orf97, PCDHGB2, TMEM102, NACA2, EBF3, CTF1, KRTAP5-11, CNTF, ZNF703, SLC13A5,
POF1B, LYL1, BCO1, PCDH19, SOSTDC1, DCX, CALY, NYX, C1orf105, MSMP, GFY, GJB6, FCER1G, BHLHA15, GPR68, USP12, NTN5, SSC5D, ZNF83, ALS2CL, KLK13, KLK7, PRPH, CHIT1, SPEF1,
APOBEC2, AGAP2, GCNT3, CHRDL2, ICAM2, PRAP1, CLPSL2, C17orf100, LST1, PIK3C2G, MAEA, ABCA13, CLCNKA, TMPRSS12, LANCL3, ZNF404, DDX39A, AMDHD1, NLRP8, TGM2, NELL1, CD101, CARD6, MAPK11, NKPD1,
MORC1, WFDC13, MBOAT4, DCAF12L2, AMIGO3, DIABLO, G2E3, IGSF8, ACE, DCAF8, ZCCHC18, APOA1, ARHGAP9, CMTM2, SDCBP2, STARD5, SBDS, PTCHD1, HRH2, AMPH, PPP1R16B, COL25A1, TM4SF18, DHX8, DNAH9,
GSPT1, TMEM79, TAPT1, CASP3, FANCM, KCTD17, TTC17, ZNF484, GALNT6, PPP1R35, RNPC3, NTMT1, FHL1, PLAGL2, EFHC1, FHOD3, SMARCA4, C19orf12, FAM117B, NAGA, NSFL1C, ETS1, COL11A1, RHOT1, CEMIP2,
CACNA1D, EVA1B, AUNIP, EID1, THAP5, RTN4RL2, NME2, EXOC7, FBXO41, IDS, ERICH5, RNF149, GINS2, NME4, CDC20, SPG11, RIMKLA, PLIN2, CYB561D1

Decreased expression (150):
ATG9B, VASH2, FA2H, N4BP2L1, ZNF446, SCIN, LHX1, SERTM1, TNFSF9, ATG4A, DTX4, LOC124900192, TEP1, TNMD, ZNF319, KCNH1, NHS, DLG3, PSORS1C2, ITLN2, SLC24A5, KCNAB3, ADH6, PDE6B, PPP1R1B,
RNF167, UPK3A, ARHGDIB, GFAP, TRPV2, BHLHE40, FSCN3, PTP4A2, FOXO3B, MROH6, HCN2, PLK5, IFI6, ZIC1, DDX23, RAI2, FAM47E, GBGT1, IGFBP5, CTSF, MR1, RAB40A, GOLGA6L10, ACSBG2, H4C12,
HSPA1L, CEL, ODAD4, TNNC2, SPATA1, EPOP, HHAT, GLYATL1, IGSF10, PTCH2, NGFR, RDH5, GCK, TMEM253, INSC, SLC17A7, PLPPR1, ZNF221, GPRC6A, CCDC194, DPM3, LCA5L, GABRQ, HLA-DRB1, TNFAIP6,
GPRC5C, TMEM263, TOB2, MDM4, SLCO6A1, SFXN5, CNOT8, MFSD1, TMEM63A, IDO1, GRK4, POLR3B, CDADC1, SPIN2A, RPS6KB1, FAM161A, SPC24, TMEM219, SLC25A24, RSKR, LIN28A, LIN7C, SERBP1, ZNF462, BAZ2B,
ANKRD36B, CCDC180, APBA3, DUSP1, ZNF585A, KXD1, STK11IP, MCM4, BDNF, TUT4, TMC4, ZC2HC1C, EMILIN3, PADI4, GPR135, SMIM14, TARBP1, PFDN6, ZNF337, INIP, GNGT1, RASA1, GMNN, PPP6R1, CARM1,
ZFTRAF1, ATOSB, MYORG, FAM24B, SNRNP27, ANO2, SEC63, HASPIN, MYO5A, MCTP2, EXTL2, CDCA5, CNOT1, PNMA2, STX17, NOPCHAP1, MATN1, FKRP, SRGAP2B, PTPRM, PGCKA1, SIKE1, R3HDM2, ACADVL, BCLAF3
